Organism: Homo sapiens
Source: Enrichr library LINCS L1000 Chem Pert
Set type: genes differentially expressed after treatment with a drug or compound
Resource: https://clue.io/

Up-regulated or higher (100):
EPB41L2 GPC1 G3BP1 FZD8 GARRE1 UBQLN2 ZNF821 APOE BCL10 BCKDK DDX27 REG1CP ATP2B3 DHRS7 BCAT1 TRIM13 IGHM EPHX2 HMBS BRAP EGFR EPHA3 CHTOP FRY EI24
SCARB1 AGL KIF20A CCDC59 PNP CHD8 ELAC2 ATXN10 BCLAF1 ATPAF2 FGF6 DDX23 GREM2 SLC35A1 PWP1 IFT81 CD44 HGD HSPH1 ADAMTS7 CENPF ABCA5 TAF1A GPR107 GOLGB1
FGA CEP290 C11orf71 CALU FMO2 SH3BP5 PRCP AMDHD2 AASS CDC42BPA PKP3 HNF4G PLPBP ANKRD10 FBXL12 HCG4B HINT1 EHD2 TRPM3 UTP14A HERC6 ANP32A ACTN1 TLCD3A ITGB5
ANGPTL2 PTK2B GCFC2 SYK ANXA11 HFE ERAP1 G6PC2 NAP1L1 GPR12 LAP3 AQP1 LOXL3 ATP2B2 HLF BAG4 TBC1D31 HDGFL3 CLN8 ARID5B NFX1 RAD50 GRIK2 SORBS3 BIN2

Down-regulated or lower (108):
- CLU (clusterin)
- COL18A1 (collagen type XVIII alpha 1 chain)
- RPL18 (ribosomal protein L18)
- AK2 (adenylate kinase 2)
- ZNHIT2 (zinc finger HIT-type containing 2)
- NAV2 (neuron navigator 2)
- BBS4 (Bardet-Biedl syndrome 4)
- C5 (complement C5)
- CACNB1 (calcium voltage-gated channel auxiliary subunit beta 1)
- CAPG (capping actin protein, gelsolin like)
- IGHM (immunoglobulin heavy constant mu)
- ALDH9A1 (aldehyde dehydrogenase 9 family member A1)
- LTBR (lymphotoxin beta receptor)
- PRKCH (protein kinase C eta)
- APOA1 (apolipoprotein A1)
- DKC1 (dyskerin pseudouridine synthase 1)
- MBNL1 (muscleblind like splicing regulator 1)
- BZW1 (basic leucine zipper and W2 domains 1)
- CREBBP (CREB binding lysine acetyltransferase)
- PLEKHH3 (pleckstrin homology, MyTH4 and FERM domain containing H3)
- C2orf68 (chromosome 2 open reading frame 68)
- AP3S2 (adaptor related protein complex 3 subunit sigma 2)
- CLEC1B (C-type lectin domain family 1 member B)
- IL27RA (interleukin 27 receptor subunit alpha)
- CALY (calcyon neuron specific vesicular protein)
- TEFM (transcription elongation factor, mitochondrial)
- EFR3B (EFR3 homolog B)
- MLX (MAX dimerization protein MLX)
- CLCN4 (Cl-/H+ antiporter 4)
- CPNE6 (copine 6)
- CLN5 (CLN5 lysosomal BMP synthase)
- H4C4 (H4 clustered histone 4)
- ATRAID (all-trans retinoic acid induced differentiation factor)
- GDI2 (GDP dissociation inhibitor 2)
- COPS7B (COP9 signalosome subunit 7B)
- DAXX (death domain associated protein)
- ADAM28 (ADAM metallopeptidase domain 28)
- TNFAIP8 (TNF alpha induced protein 8)
- ABI2 (abl interactor 2)
- B4GALT7 (beta-1,4-galactosyltransferase 7)
- DNPH1 (2'-deoxynucleoside 5'-phosphate N-hydrolase 1)
- ATP6V1G1 (ATPase H+ transporting V1 subunit G1)
- ALPL (alkaline phosphatase, biomineralization associated)
- KRT12 (keratin 12)
- NEU2 (neuraminidase 2)
- SKP1 (S-phase kinase associated protein 1)
- ARHGEF18 (Rho/Rac guanine nucleotide exchange factor 18)
- GABRP (gamma-aminobutyric acid type A receptor subunit pi)
- CRY2 (cryptochrome circadian regulator 2)
- CCL19 (C-C motif chemokine ligand 19)
- HOXA11 (homeobox A11)
- MIA2 (MIA SH3 domain ER export factor 2)
- ZNF783 (zinc finger protein 783)
- TIMM22 (translocase of inner mitochondrial membrane 22)
- ENDOU (endonuclease, poly(U) specific)
- ALDOA (aldolase, fructose-bisphosphate A)
- DSP (desmoplakin)
- CTNNA1 (catenin alpha 1)
- DICER1 (dicer 1, ribonuclease III)
- AHNAK (AHNAK nucleoprotein)
- ENSA (endosulfine alpha)
- ZNHIT6 (zinc finger HIT-type containing 6)
- KDR (kinase insert domain receptor)
- ADI1 (acireductone dioxygenase 1)
- C2orf72 (chromosome 2 open reading frame 72)
- BGN (biglycan)
- BNC2 (basonuclin zinc finger protein 2)
- ADARB1 (adenosine deaminase RNA specific B1)
- FRS2 (fibroblast growth factor receptor substrate 2)
- HS6ST1 (heparan sulfate 6-O-sulfotransferase 1)
- CCNH (cyclin H)
- ELK4 (ETS transcription factor ELK4)
- ARPC2 (actin related protein 2/3 complex subunit 2)
- CES1P1 (carboxylesterase 1 pseudogene 1)
- ZNF79 (zinc finger protein 79)
- PPFIBP1 (PPFIB scaffold protein 1)
- ITSN1 (intersectin 1)
- FOXD2 (forkhead box D2)
- JMJD7 (jumonji domain containing 7)
- CFAP298 (cilia and flagella associated protein 298)
- EPS8L2 (EPS8 signaling adaptor L2)
- ZNF274 (zinc finger protein 274)
- IFFO1 (intermediate filament family orphan 1)
- ZNHIT3 (zinc finger HIT-type containing 3)
- COPS8 (COP9 signalosome subunit 8)
- CEP135 (centrosomal protein 135)
- ACSL5 (acyl-CoA synthetase long chain family member 5)
- SERPINB13 (serpin family B member 13)
- CHD3 (chromodomain helicase DNA binding protein 3)
- IPO7 (importin 7)
- GTF3A (general transcription factor IIIA)
- SPINK2 (serine peptidase inhibitor Kazal type 2)
- VCAN (versican)
- GPR161 (G protein-coupled receptor 161)
- FXYD7 (FXYD domain containing ion transport regulator 7)
- CTRB2 (chymotrypsinogen B2)
- PIP4K2A (phosphatidylinositol-5-phosphate 4-kinase type 2 alpha)
- PPP1R14B (protein phosphatase 1 regulatory inhibitor subunit 14B)
- CFP (complement factor properdin)
- SRC (SRC proto-oncogene, non-receptor tyrosine kinase)
- FKBP1A (FKBP prolyl isomerase 1A)
- SLC5A6 (solute carrier family 5 member 6)
- CASKIN2 (CASK interacting protein 2)
- KDELR2 (KDEL endoplasmic reticulum protein retention receptor 2)
- BCKDHB (branched chain keto acid dehydrogenase E1 subunit beta)
- ASAP3 (ArfGAP with SH3 domain, ankyrin repeat and PH domain 3)
- ARHGAP25 (Rho GTPase activating protein 25)
- ALG12 (ALG12 alpha-1,6-mannosyltransferase)

Set: CPC014 HCC515 6H-BRD-U86922168-10.0
